Gene list: GSE160373_5_v_7_pparg_mouse
Species: Mus musculus (genes given as human orthologs)
Database: Harmonizome dataset RummaGEO Gene Perturbation Signatures
Description: gavaged 0.5% cmc 28 days [wt strain c57bl/6 liver sex male wild type agent 0.5percent vs gavaged dehpï¼x88625 mg/kg bwï¼x89 28 days [ko strain c57bl/6 liver sex male macrophage specific pparg knockout agent bw) (RummaGEO, )
Study: GSE160373
Link: https://rummageo.com/term-search?q=GSE160373
Set type: gene perturbation
Association: gene-gene perturbation associations by differential expression of genes across RNA-seq samples from NCBI GEO
Measurement: gene expression by RNA-seq

Increased expression (687):
PCYOX1, NQO1, GRINA, UQCRFS1, CDC42SE1, RPP40, SLC25A10, LIPG, COX19, BCLAF1, ACAD10, NNT, CMBL, YAF2, RARRES1, WWTR1, FITM1, MAST2, PPCS, AOX1, TNFRSF19, NSMCE1, CELF2, TRPV2, CHP1,
URM1, SPATS2, PLIN2, PSMD2, NT5DC1, SCAMP5, ETNK1, TPR, RIOK3, HSPB1, ACSL1, EHHADH, USH2A, MTTP, H6PD, TMEM184A, NDUFB3, ASB13, CLTB, PHB2, HMGCL, EMC1, RIOK2, NIBAN2, LONP2,
CDC34, ALDH9A1, SLC25A5, SPIRE2, CDC45, BAIAP2L1, PHB1, PIR, TRMT9B, MOGAT1, BPNT1, TMTC2, ACADL, TTC39A, MIGA1, SERINC2, PRXL2A, ANXA5, DBI, SLC25A20, ACADVL, SNRPA1, PGRMC2, MFSD12, ACO2,
CUX1, ENTPD5, PIK3C2G, IMPG2, RETSAT, NDUFS1, ERMP1, AGGF1, DEF8, KRT23, ERLIN1, SLC16A11, HSD17B10, VPS35, CHI3L1, ACSM3, GPX4, GPATCH2L, CIDEA, PMM1, RALGPS2, TMEM245, PCLO, ROGDI, BBOX1,
DUSP3, NDUFAB1, MKNK2, SLC16A13, EXOSC8, CEP83, SPON2, MGST3, VLDLR, AZIN1, PAQR7, TUSC3, ACADM, ABAT, KCTD21, NADK, COQ5, SLC28A1, MTMR11, EXOC6B, SLC18A1, PTDSS2, GHITM, ECPAS, PLBD1,
SNX5, CSAD, TRMT2B, CTPS2, ATL3, ARHGEF9, NOL3, ATP5F1B, KIF26B, MTM1, MARCHF8, IDUA, ABCG2, PRDX1, SLC35F5, PSMD14, KIAA1549, NLN, SLC39A5, KNOP1, TBC1D20, ABCD3, ADCY6, XKR9, EHD4,
P2RY14, MFN2, SLC27A4, ADTRP, CBR1, EPHX2, GTF2B, LYVE1, CPT1B, PHOSPHO1, TIMM10, TMX2, PNPLA8, HSD17B4, MGLL, POMT1, NEK2, ATG12, TIMM17A, KCTD3, TALDO1, CHD3, MCM4, VAC14, RASA2,
HSPE1, PDSS1, SLC22A15, SAMM50, HACD1, TRIM37, PFKM, HUNK, ABCC4, TREH, PGD, TMEM64, EAF1, GRAMD4, PSMB5, IQCB1, HCAR2, ATP5MC3, PLTP, ACAA1, PSMD8, UQCC1, HYCC1, LRRC14B, PCGF3,
MED12L, PLD6, ASIC5, USP20, DIS3L2, ACSS2, COX6B2, FEZ2, PDZRN3, ESRRG, ECI1, CCDC122, AIFM2, SECISBP2L, PDHX, SCCPDH, PRSS8, MEIG1, TRAPPC8, NCKAP5, IMMT, UCHL3, ODC1, EEIG1, APLP1,
COLGALT1, EPB41L5, WDR93, ERC2, HMGCS2, ROPN1L, ACSL4, METAP1, SPRYD7, SCN8A, KHSRP, PLA2G4D, ESD, IL17RB, C6orf89, KBTBD11, PAFAH2, ETFDH, MMADHC, CHRNA2, GLRX, OSBPL3, ARPP19, MCM2, HSPB6,
MTX2, SLC9A6, KCNJ13, CREG1, SLC67A1, STX17, BLOC1S6, HSD17B12, IKBKG, WASHC2C, FABP1, FERMT1, CIDEC, CD36, TYRO3, MOCOS, TSEN54, TRIM6, ACOX1, NPNT, RPS6KA5, ARSA, BLVRB, COA5, ACSL3,
NR3C2, THOC5, MRTO4, NHSL3, VEZT, UGDH, SORT1, SLC25A3, PTGR2, NAP1L1, PSMD12, PYROXD2, MGRN1, NDFIP2, LSM3, THNSL2, PPP2R5C, HSDL2, CPT2, PRDX3, C7orf57, FAM178B, COMTD1, SH3BGRL2, BKGD,
PSMD5, PSMD13, TMEM98, COQ3, HADHB, SKP1, CRAT, TIMM22, MDH2, PISD, KIF16B, VCL, THAP12, NUDT19, COQ4, ACAA2, MAP4, PEX5L, COPZ2, SCN4B, SLC44A3, ACO1, ENPP4, PSMA7, EPHX1,
ECH1, ARHGEF5, HPRT1, APBA2, MTAP, TIMCC, OPLAH, CLYBL, ETFRF1, PSMD1, AQP3, GPD2, CHCHD2, TMEM184B, ACSL5, KIAA0930, DYNC1LI1, FITM2, IARS2, LETMD1, LPIN2, OCIAD2, SLC6A4, CTSD, GPRASP3,
FADS2, HSPA9, PLA2G7, ALPL, TINAG, PSME4, WDR18, CHCHD6, HSF2, CGREF1, PSMC4, RALGPS1, PHKB, TENM3, DHRS13, ME1, IRAK1, AZIN2, BAK1, PTP4A3, GPRC5B, FAM241B, OLA1, BLMH, REEP3,
COASY, HIBCH, DLAT, ACACA, LARP4, PCNX1, MRAP, TMPO, DOP1B, COQ7, RNF115, CDKL2, CHCHD10, ACSF3, SEL1L3, PGK1, IGSF11, HSPD1, SRXN1, CPOX, PDHA1, THUMPD3, MAP1LC3A, MCRIP2, KBTBD12,
SRD5A3, ATP6V1C1, NBN, HIF1A, REEP6, PLCL2, CYCS, MTNR1A, HMGB3, CMIP, SNX7, PDHB, FKBP1A, TEN1, TOPBP1, LRRC51, SLC22A14, NRP2, PDK4, SMOX, DECR2, CHKB, TLCD5, TMEM135, PER3,
ZFYVE26, UAP1L1, NFE2L1, CHDH, KIAA1671, PRUNE1, GNA11, FABP4, MIPEP, ATP5F1C, FKBP3, LYRM7, HACD3, GNGT1, TPM1, MELTF, INSL6, VPS41, PSMA2, SLC22A5, SEMA5B, PSMB7, DMPK, ALDOA, ATP5PB,
PGM1, SRBD1, SPC25, PBX1, ANKRD40CL, HAPSTR1, GYG1, CSTB, CAPNS1, NMT2, SLC44A1, NAGK, OXNAD1, ALAS1, COX18, DECR1, DLST, PPP2R1A, PGS1, GSR, SLC35F2, OLFM2, RTN4, BMI1, TMED5,
GFM1, LANCL2, LY6D, ABCG8, ACOT8, MPP1, COMMD3, COG4, TUT4, ACOT7, DNAAF9, C11orf86, CDPF1, PGP, MOGAT2, SAR1B, CHCHD3, AFG1L, KRT20, CCDC77, PSMB4, ZSWIM7, GLG1, VWA8, QTMAN,
CCDC14, SNTB1, SLC22A3, USP10, NCKAP1, MDM4, JAKMIP3, HADHA, AFG3L2, OGDH, DBP, FBXW5, PEX19, HACE1, LPL, POLR3GL, PTPA, SLC4A2, MORC4, PSD4, GNPAT, PTCD3, CAPN2, IMPA2, CLSTN3,
PGAM1, KRT8, ALPK1, FASTKD2, APTX, DLD, PALMD, MAN2A2, ATP5F1A, PPARA, ZMYND12, RDH16, RTN4IP1, PDXK, H3C13, SLC16A7, PEX11A, HADH, TMEM97, HAO2, MRPS30, HAUS6, ACSF2, TIMM8A, OTOP1,
PSMD3, RAD51B, CCDC120, TOR1A, CYB5B, PEX14, STARD7, AQP7, MTCH2, RAB5IF, FHIP1B, LGALS1, CS, KMT5A, MTOR, NDUFS2, WEE1, SIAE, PSMD4, RAD23A, TTC8, ACOT6, DIAPH2, AP3S1, CA2,
PSAP, TMEM120A, HTATIP2, FSAF1, ACYP2, OR11A1, PPIF, TCEAL8, GRK3, HUWE1, PYCR3, AIG1, APOOL, PCTP, RBBP7, HNRNPH3, FTL, ANKS6, RTCA, PSMA5, ABHD6, GOLM2, NR2C1, GTF3C6, TLN2,
PSMD6, ACBD5, STRAP, LPCAT3, LYSMD2, ATP6V1A, TOMM70, CHPT1, SMO, TLR5, LIMK1, FABP3, INSYN1, PPP1R27, TUFM, NT5DC2, PNLIPRP1, PLA2G6, PPARG, FHL3, ST3GAL6, HEBP2, ECI2, SLC48A1, GAL3ST1,
NHEJ1, LRRC8B, DGKH, OPA3, GPR15, HOOK2, GDA, EPS8L2, RCAN2, UCP3, DGKD, LRP4, PIGQ, USP5, KCNMB3, S100A10, AMN, DCTN5, VDAC1, COPS6, ACAD11, PAK1IP1, UBE3B, CLUH, TRPM4,
VNN1, ABHD4, LRBA, NTRK1, TGM3, STK38L, BRPF3, MTHFD1L, SMS, AMMECR1, SMCP, TTC3, HSD17B11, SUN3, LCLAT1, PEX5, UCP2, ACAT1, UNC13B, APMAP, SCYL2, SACS, DHRS7B, PSMC1, RNF186,
RPTOR, SLC27A1, LAMB3, GFM2, SYT14, PRKAA2, RASSF6, DDHD2, ATP9A, ANXA7, DNAH11, GRHPR

Decreased expression (356):
ABCA2, ABCB11, ABLIM2, ACP5, ACY1, ADAR, ADGRF1, AFM, AGT, AGXT, AHSG, ALB, ALCAM, ALDH16A1, ALOX15B, AMBP, AMDHD1, APOA4, APOF, APOH, ARFIP2, ARID5B, ARL13B, ARL15, ARL5A,
ARVCF, ASL, ASPDH, ASS1, ATP11A, ATP1A1, ATP6V0D2, ATXN7L3B, AVPR1A, B4GALNT1, BAAT, BAIAP2, BDH2, BMAL1, C2orf68, C5, C6, C8A, C8B, C8G, CADPS2, CANT1, CBS, CCDC167, CCND1,
CD164, CDIP1, CDKN1A, CDO1, CDX4, CELSR1, CELSR2, CES3, CFB, CFH, CFI, CGGBP1, CHIC1, CHRD, CLDN1, CLIC3, CNP, COLEC11, CORO7, CPN2, CPS1, CREBZF, CRIP2, CSRNP3, CTH,
CTNNB1, CTNS, CTSB, CTSC, CXCL12, CXXC1, CYP39A1, DBT, DEXI, DNAJB5, DNPH1, DPYD, DSG2, DTX4, DUSP1, ECE1, ECM1, EFHD2, ENHO, ENPEP, ENPP1, ERICH3, ERRFI1, ETNPPL, EVA1A,
F13B, F7, FAM168A, FAM222A, FAM25A, FAM47E, FBP1, FCER1A, FERMT2, FETUB, FFAR2, FMO2, FMO3, FN1, FNDC4, FOXL3, FOXN1, FOXO4, FTCD, FUZ, FZR1, G6PC1, GABRB3, GAS1, GASK1A,
GC, GCNT4, GDF2, GFOD1, GLDC, GLDN, GLS2, GLT8D1, GNMT, GPLD1, GRID1, GSDMD, GSS, GTF3C2, HABP2, HAL, HAND2, HCN4, HEXIM1, HGFAC, HMGN5, HNF1B, HNF4A, HNRNPR, HOMER2,
HOPX, HSD11B1, HSD17B2, HYAL1, IGF1, IGFALS, IGFBP4, IL18, IL1RAP, IL6R, INHBA, IP6K1, IRF2BP2, IRF5, IRF7, ISG15, ITIH1, ITIH4, IYD, JUP, KALRN, KCNAB2, KLF1, KLF13, KLHL13,
LDB1, LEMD2, LGALSL, LIFR, LIN7A, LOXL4, LRIG1, LRRC14, LRRC3, LRTM1, LY6E, MAFB, MAL2, MAN1A1, MARVELD1, MASP1, MAST3, MBL2, METRN, MGAT1, MKNK1, MMP14, MPPE1, MRGPRF, MSL1,
MSL2, MYO1B, NCDN, NCMAP, NCSTN, NDC80, NDFIP1, NDOR1, NDRG2, NEB, NFASC, NFIL3, NLRP6, NME5, NNMT, NPAS2, NRBP2, NRN1, NRTN, NSMF, NTN3, NTRK2, NUP62CL, ODAD4, OS9,
PAH, PAXX, PCDH1, PDE6C, PECR, PER1, PHF7, PIF1, PIPOX, PKD2L2, PKLR, PLA1A, PLCXD1, PLOD3, PLSCR2, PLXNB1, PPARD, PPP1R14A, PPP1R1B, PPP1R3F, PPP4R4, PRDM9, PRDX4, PREPL, PRLR,
PRODH, PROSER2, PRR16, PSMA4, PSMB8, PTGDS, PTMA, PTPRK, PXK, RAB32, RANBP3L, RDH5, RDM1, RECK, REST, RGS12, RIC8A, RNF144B, RPL3, RPRD1A, RSAD2, RUSC2, S1PR5, SAA4, SARDH,
SAT2, SCARB1, SCNN1A, SDC1, SDC2, SDR9C7, SELENOP, SERPINA9, SERPIND1, SERPINF2, SERPING1, SHANK2, SHB, SHFL, SHROOM1, SLC10A1, SLC10A2, SLC13A5, SLC17A1, SLC17A2, SLC17A4, SLC22A7, SLC25A29, SLC29A1, SLC30A10,
SLC30A3, SLC37A4, SLC38A2, SLC39A14, SLC39A8, SLC41A2, SLC45A3, SLC46A3, SLC6A13, SLC6A6, SLCO2B1, SMAD7, SMARCD2, SMOC1, SQOR, SRGAP3, SRSF1, ST3GAL1, ST3GAL4, ST6GALNAC6, STAT5A, SULT1A1, SYT3, TCF15, TCIM,
TEDC2, TENT5A, TENT5C, TERF2, TIAL1, TMEM141, TMEM167B, TMEM255B, TOB2, TP53RK, TPCN1, TPST1, TRH, TRPT1, TSC22D3, TSPAN14, TUT1, TXLNB, UBA7, UBLCP1, URAD, UROC1, USP53, VTN, ZAP70,
ZCCHC24, ZDHHC14, ZNF180, ZNF207, ZNF598, ZNF865
